Organism: Mus musculus
Source: Enrichr library Gene Perturbations from GEO
Set type: genes differentially expressed after knockdown, knockout, mutation or overexpression of the named gene
Resource: http://www.ncbi.nlm.nih.gov/geo/

Up-regulated or higher (401):
Tnc, Zfp979, Ptx3, Pcdh10, Calml4, Mcm6, Myo1b, Elovl4, Vmn1r149, Pdk4, Tk1, Vmn1r159, Gcnt3, Chrdl1, Anpep, Hgf, Saa3, Cenpf, H2-Aa, H4c4, Clca1, Trappc2, Ppp1r3a, Gal3st2c, Arhgap31,
Hmmr, Hmgb2, Ly6c1, Gm4841, Ncapg, Usp18, Gata2, Knl1, Tmem171, Ccne1, Entpd1, Ada, Iigp1b, Prl2c3, Slc7a2, Mpzl2, Pcolce2, Ncapd2, Fbxo5, Isg15, Slco2a1, Epas1, Asb4, Gem, Serpina3c,
Clca2, Ch25h, Grk5, Csn3, Myct1, Kntc1, Top2a, Shcbp1, P4ha3, Peli2, Tmpo, Cobl, Exo1, Serpina3m, Slc41a2, E2f8, Brca2, Tpx2, Pcdhb22, Ebf1, Mki67, Vmn1r158, Speer8-ps1, Bmp4, Atp10d,
Syt12, Mcm5, Plac8, Syk, Serpine1, Serpina3n, Snord115, Rassf4, Prim1, Havcr2, Hecw1, Prl, Gpc6, Dhfr, Ttk, Vcam1, Pon3, Oprk1, Rsad2, Nek2, Zbp1, B3galnt1, G530011O06Rik, H4c3, Angptl4,
Ifih1, Ube2c, Ccna2, Sgo1, Nipal1, Parm1, Brip1, Vmn1r91, Gfpt2, Capn6, Gch1, Aldh3a1, Mertk, Cldn34c1, Itgb1bp1, Ankrd1, Sfrp4, Aff2, Frzb, H3c10, Cd24a, Gbp5, Sgcd, Tmem71, Sfrp1,
Plpp1, Muc15, Trim14, Esco2, Serpinb2, 4930486L24Rik, 4930523C07Rik, Cenpm, Trpv4, Plcb4, Lbp, Glrx, Mogat2, Tll1, Ifi44, Adh1, Eri1, Kitl, Parvb, Apbb1ip, BC094916, Il4ra, Il27ra, Dhx58, Cyyr1,
Tbx1, S1pr1, Ticrr, Mastl, Kif2c, Gvin4, Iigp1c, Dtl, Rnasel, BC023105, Pde3b, Slc29a1, Pole, Ripor2, Sphk1, Cdk1, Emcn, Pclaf, H3c3, Slfn8, Cxcl10, Hspb6, Aurkb, Ccne2, Racgap1,
Slc2a6, Mansc1, Ear2, Tmem117, Kcnab1, Cbr2, Kcnj3, Snx7, Zdhhc2, Irak3, Plekhg1, Psmb9, H3c14, C4bp, Maob, Dock10, Mamld1, Ca2, AI607873, Bmp6, Vmn1r157, Eng, Calcrl, Nuf2, Tgm2,
Fzd4, Hsd11b1, Spon1, Nrn1, Tlr3, Trmt13, Masp1, Foxc2, Smad6, Dthd1, Rnase2a, Lims2, H1f1, Jcad, E2f7, Potefam3a, H4c2, Ngf, Cped1, H3c2, Ear12, Pi15, Ace, Rhag, Mmp27,
Ifi208, Depdc1a, Otud1, Arhgef6, Thbs2, Pkp4, Cenpn, Tnfsf15, Serpinb9, Rnpep, Iqgap2, Serpina3h, Nr1h3, Prr11, Selp, Klhdc8a, Pcbd1, Sdc3, Ear10, H2ac4, Gvin1, Olfml3, H4c6, Rhpn2, Ifi205,
Bmx, Cenpa, Glul, Kif11, Plk1, Ddx60, Lrg1, Cep55, Cenpe, Mmp16, Ccnb1, H3c11, Loxl4, Plxna2, C4a, Ckap2l, Clspn, Bub1, Lrmda, Ms4a4d, Vnn1, Ptpre, Dhrs9, Pfn2, Mpeg1, Fblim1,
Serpina3f, Sfrp2, Mybl2, Nt5e, Srgap3, Ifi209, Gm12250, Ltbp1, Kif1a, Ccnb2, Aldh1a7, Phyh, Plk4, Slfn3, Gvin-ps3, Nell2, Sorbs2, Slc10a6, Tfcp2l1, Oas3, Adgrf5, Olfml2b, Klhl6, Phf11a, Igfbp3,
Mmp2, Ect2, H3c13, Cd55, Emp1, Rex2, Plpp3, Oas1a, Cd74, Selenbp1, Dsc3, Mgat4a, Fanca, Batf2, E330013P04Rik, Chst11, Phf11d, Tcf19, Coxfa4l3, Cdca3, Uhrf1, Neil3, Ccdc68, Atoh8, Smoc1,
Tlr6, H2ac15, Vmn1r132, Cmpk2, Shroom3, Epsti1, Srgn, Itga2, Brca1, Mx2, Crct1, H4c9, Fli1, Gucy1b1, Ly6i, Cenpi, Ifi203, F5, Asf1b, Tex52, Slc16a3, Dap, Gvin-ps5, Mgp, Cxcl12,
Lcn2, Lmcd1, Ccdc85a, Bmper, Ifit3b, Fxyd5, Ptgs1, Lgi2, Serpinb1a, Il6, Slfn10, Pecam1, Stil, Ctsc, Papss2, Adam12, Itpripl2, Gbp3, Tspan15, Adgrg2, Cenpk, Nusap1, Stard13, Itgb5, H4c1,
Klra2, Serpinb9b, Ccl5, Asb12, Sox7, Tamalin, Aim2, Scarf1, Prune2, Sp140l1, Isl1, Mcub, H2bc3, Cenpq, Grm3, Hpse, Ica1, F3, Ampd3, Kif23, H3c6, Or2y7, Klhl13, Igsf11, Pimreg

Down-regulated or lower (199):
1700048O20Rik 5430411C19Rik Abcb1b Adam33 Adcyap1r1 Adgrd1 Adgrg6 AI464131 AI503316 Ap4e1 Aplp1 Apoe Arhgap42 Arl4a Atp8a1 Avl9 B930095G15Rik C030016D13Rik C330024D21Rik Cadm2 Casp14 Ccdc171 Ccdc3 Cd200r1 Cd38
Cdc42bpg Cdh3 Cish Cldn10 Cldn11 Cldn15 Col12a1 Col8a1 Cpxm1 Cpxm2 Cpz Ctsf Ctsk Cxadr Cxcl13 Cyria Cysltr1 Dbn1 Ddah2 Ddo Disp2 Dmpk Dock5 Dock9 Dsel
Dusp15 Dusp5 Efs Egln3 Elapor2 Eno2 Epb41l4a Etnk2 Fabp3 Fgf10 Fgfbp1 Flvcr2 Frmd4b Gabrb1 Gcnt1 Glrx3 Gm6020 Gna15 Gnai1 Grm8 Gsta3 Gstm6 Gucy1a2 H3c15 Hoxc13
Hoxc8 Ier5 Igfbp4 Igfbp6 Itga1 Itga10 Itm2a Kank3 Kcnh7 Kcnq5 Khdrbs3 L3hypdh Lama2 Lama4 Lancl3 Lhx9 Lrrc4c Ltb4r1 Ltb4r2 Lurap1l Fez1 Malat1 Mapkapk3 Meis1 Mir125b-1
Mir145a Mir186 Mir29a Mirlet7f-1 Mmp10 Naga Ndn Ndnf Net1 Neto2 Nid2 Nkx2-9 Nova1 Npas3 Npr3 Nr4a1 Tec Nrk Ogdhl Olr1 Or8b53 Pamr1 Pcdh17 Peg3 Pip5k1b
Pkhd1l1 Plekhb1 Plet1 Plxna4 Pou3f4 Ppef1 Prkcz Prl8a2 Ptges Ptk2b Ptprv Rab3b Rabl2 Raet1a Rasgrp3 Rbm47 Rec8 Rhbdl1 Ripk3 Ror2 Rpl13a Rps13 Scarna17 Serpinf1 Setbp1
Sez6l Slc22a17 Slc2a3 Slc39a10 Snora21 Snora23 Snora28 Snora31 Snora34 Snord35b Snord37 Snord58b Snord61 Snord73b Snupn Sorcs1 Spaca6 Stk26 Sts Syt14 Sytl1 Tango6 Tbx4 Tcfl5 Tcp11x2
Tent5c Tes Tgfb3 Thrb Thyn1 Tmem108 Tmem119 Tmem254 Tmem260 Tnip3 Trdn Trib2 Trim12a Tspan8 Ttyh2 Tubb2a-ps2 Tubb2b Ube2ql1 Upk3b Usp53 Vat1l Vstm2a Xlr3b Zic1

Set: Bmpr2 Delx4 mutation mouse GSE28043 sample 1735
Study: GSE28043
